# CRCGN008_HEPG2_24H:N03

Organism: Homo sapiens
Source: Harmonizome dataset Carcinogenome Chemical Perturbation Carcinogenicity Signatures
Set type: small molecule perturbation
Association: gene-small molecule perturbation associations by differential expression of gene following small molecule perturbation
Measurement: gene expression by L1000 assay

1,1-dichloroethane 9.65 um perturbation at 24 h in HEPG2 (Carcinogenome)

Increased expression (135):
- INTS3 (integrator complex subunit 3)
- PLS1 (plastin 1)
- NUDT9 (nudix hydrolase 9)
- STIMATE (STIM activating enhancer)
- HLA-DMA (major histocompatibility complex, class II, DM alpha)
- GFOD1 (Gfo/Idh/MocA-like oxidoreductase domain containing 1)
- PPARG (peroxisome proliferator activated receptor gamma)
- HERC6 (HECT and RLD domain containing E3 ubiquitin protein ligase family member 6)
- IKZF1 (IKAROS family zinc finger 1)
- CPSF4 (cleavage and polyadenylation specific factor 4)
- XPNPEP1 (X-prolyl aminopeptidase 1)
- IKBKE (inhibitor of nuclear factor kappa B kinase subunit epsilon)
- GPER1 (G protein-coupled estrogen receptor 1)
- CDK8 (cyclin dependent kinase 8)
- TBC1D31 (TBC1 domain family member 31)
- MAP7 (microtubule associated protein 7)
- MCOLN1 (mucolipin TRP cation channel 1)
- BNIP3 (BCL2 interacting protein 3)
- RBM38 (RNA binding motif protein 38)
- LPAR2 (lysophosphatidic acid receptor 2)
- CLCN3 (Cl-/H+ antiporter 3)
- SHC1 (SHC adaptor protein 1)
- CYCS (cytochrome c, somatic)
- NT5DC2 (5'-nucleotidase domain containing 2)
- TBX21 (T-box transcription factor 21)
- ZNF589 (zinc finger protein 589)
- UBE2M (ubiquitin conjugating enzyme E2 M)
- ZNF274 (zinc finger protein 274)
- UBL5 (ubiquitin like 5)
- GPATCH8 (G-patch domain containing 8)
- DNM2 (dynamin 2)
- BIN2 (bridging integrator 2)
- ZNF862 (zinc finger protein 862)
- CHEK2 (checkpoint kinase 2)
- BUB1B (BUB1 mitotic checkpoint serine/threonine kinase B)
- ANO1 (anoctamin 1)
- CDC37 (cell division cycle 37, HSP90 cochaperone)
- MED24 (mediator complex subunit 24)
- COG4 (component of oligomeric golgi complex 4)
- WASF3 (WASP family member 3)
- CCNF (cyclin F)
- IL22RA1 (interleukin 22 receptor subunit alpha 1)
- RFNG (RFNG O-fucosylpeptide 3-beta-N-acetylglucosaminyltransferase)
- TGFBR2 (transforming growth factor beta receptor 2)
- TRAPPC11 (trafficking protein particle complex subunit 11)
- ACTR6 (actin related protein 6)
- TRPM2 (transient receptor potential cation channel subfamily M member 2)
- ABHD4 (abhydrolase domain containing 4, N-acyl phospholipase B)
- BTN3A1 (butyrophilin subfamily 3 member A1)
- NUP205 (nucleoporin 205)
- ZNF518A (zinc finger protein 518A)
- RINT1 (RAD50 interactor 1)
- ARPC1A (actin related protein 2/3 complex subunit 1A)
- CXCR3 (C-X-C motif chemokine receptor 3)
- POP5 (POP5 ribonuclease P/MRP subunit)
- TBP (TATA-box binding protein)
- DNPH1 (2'-deoxynucleoside 5'-phosphate N-hydrolase 1)
- GTF2A2 (general transcription factor IIA subunit 2)
- PLSCR3 (phospholipid scramblase 3)
- CARD8 (caspase recruitment domain family member 8)
- AMDHD2 (amidohydrolase domain containing 2)
- KLHL9 (kelch like family member 9)
- CASP8AP2 (caspase 8 associated protein 2)
- DENND4B (DENN domain containing 4B)
- DGKQ (diacylglycerol kinase theta)
- CLTC (clathrin heavy chain)
- TBX2 (T-box transcription factor 2)
- SACM1L (SAC1 like phosphatidylinositide phosphatase)
- APBA3 (amyloid beta precursor protein binding family A member 3)
- MKNK1 (MAPK interacting serine/threonine kinase 1)
- RTL8C (retrotransposon Gag like 8C)
- DNMT3A (DNA methyltransferase 3 alpha)
- ATP5MF (ATP synthase membrane subunit f)
- SLC25A14 (solute carrier family 25 member 14)
- ACYP1 (acylphosphatase 1)
- SULT2B1 (sulfotransferase family 2B member 1)
- CD248 (CD248 molecule)
- PERP (p53 apoptosis effector related to PMP22)
- DDR1 (discoidin domain receptor tyrosine kinase 1)
- METTL4 (methyltransferase 4, N6-adenosine)
- ITGA6 (integrin subunit alpha 6)
- ELP5 (elongator acetyltransferase complex subunit 5)
- PCBD1 (pterin-4 alpha-carbinolamine dehydratase 1)
- BIRC2 (baculoviral IAP repeat containing 2)
- MOSPD1 (motile sperm domain containing 1)
- DNM1L (dynamin 1L)
- TRMT11 (tRNA methyltransferase 11)
- ARFIP2 (ARF interacting protein 2)
- BLCAP (BLCAP apoptosis inducing factor)
- CYP11A1 (cytochrome P450 family 11 subfamily A member 1)
- HBG1 (hemoglobin subunit gamma 1)
- NLRP2B (NLR family pyrin domain containing 2B)
- ABCB8 (ATP binding cassette subfamily B member 8)
- HBQ1 (hemoglobin subunit theta 1)
- SH2D2A (SH2 domain containing 2A)
- ARHGAP4 (Rho GTPase activating protein 4)
- POLR1A (RNA polymerase I subunit A)
- PTPN7 (protein tyrosine phosphatase non-receptor type 7)
- PLCB3 (phospholipase C beta 3)
- ZBTB7B (zinc finger and BTB domain containing 7B)
- CLDN15 (claudin 15)
- EML2 (EMAP like 2)
- MTRF1 (mitochondrial translation release factor 1)
- FKTN (fukutin)
- MELTF (melanotransferrin)
- GDF2 (growth differentiation factor 2)
- CAAP1 (caspase activity and apoptosis inhibitor 1)
- MORC2 (MORC family CW-type zinc finger 2)
- DYNLT1 (dynein light chain Tctex-type 1)
- EHF (ETS homologous factor)
- STAT4 (signal transducer and activator of transcription 4)
- BABAM1 (BRISC and BRCA1 A complex member 1)
- PORCN (porcupine O-acyltransferase)
- PAQR3 (progestin and adipoQ receptor family member 3)
- NIPSNAP1 (nipsnap homolog 1)
- TREM2 (triggering receptor expressed on myeloid cells 2)
- TOP3B (DNA topoisomerase III beta)
- AHSP (alpha hemoglobin stabilizing protein)
- MRPS2 (mitochondrial ribosomal protein S2)
- CRCT1 (cysteine rich C-terminal 1)
- HDDC2 (HD domain containing 2)
- ZDHHC6 (zDHHC palmitoyltransferase 6)
- GALE (UDP-galactose-4-epimerase)
- FIS1 (fission, mitochondrial 1)
- NSDHL (NAD(P) dependent 3-beta-hydroxysteroid dehydrogenase NSDHL)
- TLR3 (toll like receptor 3)
- TMEM267 (transmembrane protein 267)
- CXCL11 (C-X-C motif chemokine ligand 11)
- ANKRD36C (ankyrin repeat domain 36C)
- PIGR (polymeric immunoglobulin receptor)
- NDEL1 (nudE neurodevelopment protein 1 like 1)
- OPTN (optineurin)
- PEX7 (peroxisomal biogenesis factor 7)
- DCTD (dCMP deaminase)
- MYC (MYC proto-oncogene, bHLH transcription factor)

Decreased expression (85):
SLC35F2, CCNB2, THAP11, FAIM, CNDP2, ST6GALNAC2, OXA1L, YTHDF1, ACAA1, HERPUD1, PCCB, IARS2, TSPAN4, PKIG, ZW10, TM9SF3, CTNNAL1, MTFR1, CCDC86, USP22, NUP93, PTPN1, LSM6, NLRP4, CCNH,
CCNB1, ATP6V0B, IGFBP7, ILK, EBNA1BP2, NGRN, HAT1, VANGL1, TM9SF2, PTTG1IP, PSMG1, EPM2AIP1, CTSD, AGL, LRRC41, DDX3Y, TBPL1, GLOD4, HSPA8, EEF2KMT, SCAND1, PRCP, TXNDC9, ATIC, PTDSS1,
TLR4, CRYZ, ANXA7, CD58, CRK, GDF15, RALY, UBQLN2, ELAC2, CDK4, VAT1, ADRM1, RPN1, HSPA1A, EPS8, TUFM, BLMH, NFU1, TRIM8, HYOU1, LRPAP1, ENOPH1, CPVL, CFP, SOAT2,
KIFBP, AIMP2, LOC128966622, CADM1, RBFA, C5, CPSF7, IFT57, KATNIP, MAFB
